Perturbed factor: NKX2-1 (DataSet_01_67)
Species: Homo sapiens
Database: KnockTF
Method: differential expression after knockdown or knockout of a transcription factor or cofactor; direction is not given

Most changed genes, in the source's order (499):
CEMIP, KRT4, KRT81, PLAT, VGLL1, H19, GABRP, APOBEC2, COL8A1, PLAAT4, ITGA2, LRRC26, SLPI, ANKRD22, VTCN1, GALNT6, HOXD1, NRIP3, SHISA2, MICAL2, GALNT4, HIP1, BAMBI, MMP7, HAND1,
CFB, SLC2A3, SLC34A2, NIBAN1, ATP6V1B1, WFDC3, TGFB3, FOXC1, ITPR1, BMX, PDE7B, HOOK1, RYBP, TMT1B, PSCA, FGD3, PNPLA2, SFTPA2, NOSTRIN, THBD, KRT86, ADORA1, BBX, GADD45B, ARG2,
GMDS, GPX2, GJA1, TSPAN5, SLC67A1-AS, LYN, HAS3, S100A8, FYN, ACSS1, SERPIND1, MUC20, LCN2, TMT1A, SHE, SEMA3A, CLIC3, PAG1, KRT80, ST3GAL6, BMF, GOLGA8A, UPK2, FOXA2, PRPF40A,
ABCA4, FZD2, CXCL2, CAPN13, EDNRA, SPRY4, TENT4B, RGS17, SORBS2, PPTC7, GADD45A, CEBPD, ANXA9, ZBTB43, IGFBP3, UNC5CL, CCN3, ASXL2, CISH, SLC29A3, B3GNT3, SMAD6, DHRS2, SCEL, SLC25A37,
AGO2, NOVA1, GPAT3, MSN, ACAD8, PITPNC1, ALDH3B2, CITED4, DPYD, SHISAL1, ETV1, RGS16, DYSF, SLC38A1, TM7SF2, TM4SF4, ASRGL1, CP, IL6, SORD, CXXC5, TXNDC17, POLB, NEMF, GDPD3,
RNF144B, MGLL, BST2, LAT2, RETREG1, CORO1A, CCDC120, ACO1, DLL1, DEGS2, EGFR, SCIN, AGR2, XRCC2, HLA-DRB5, RNF145, BAG3, LRRFIP1, PEG10, ROS1, SSH1, PLAUR, HLA-B, PPP1R9A, FOLR1,
NPNT, ETV5, PLAU, YPEL3, TTLL11, GGT6, IFIT2, RASSF9, SNX30, NDUFC2, ZNF148, SCARA3, LMF2, LEPROT, GNE, CCN1, UBA7, RND3, AREL1, LIX1L, TJP3, RAB31, GSTA1, FAM107B, PDXK,
HNRNPL, CDS1, PCSK5, CYBRD1, IRX1, GNL3L, IQCE, ST6GALNAC1, CLDN1, HSPH1, GALNT12, SAT1, RPIA, FAM20C, MAP2K1, HPX, ELF3, DTWD2, TNFRSF10A, ANKRD1, MACROD2, SNX25, RAB27A, EDEM1, E2F8,
CA10, WNT4, DKK1, KCNK5, IGF2BP2, SOCS2, POLR3GL, ARHGAP17, ABCG1, ENPP3, CAVIN1, GCA, ACOX2, EPHA4, CGN, SEMA3C, DAPK1, ENPEP, KCNMB4, PLEKHH2, PIK3IP1, RASA2, TGFBRAP1, KRT7, ZNF281,
AXIN2, CNKSR3, P2RY6, NAB2, ASS1, CD59, MCOLN1, ACKR2, PTGES, PTPRU, FAM3C, CCDC137, GPC5, NKX2-1, FAM20A, ETS2, FSTL1, KCTD12, SLC44A2, LRRC31, FGFBP1, LRP8, MSANTD4, TFB1M, B3GALNT1,
FAIM2, RNF39, MMP15, EMP1, DPYSL3, H2BC5, PTGR3, ICAM4, FCF1, GPR160, CAV1, NDE1, IGFL2, DCP2, CAPS, PARP4, PTPRZ1, MUC16, MALL, CEP70, TMEM45B, CNTNAP2, IL12A, FGL1, STEAP4,
MMP13, EFNB2, PRKCA, KLF9, SHROOM4, DHRS3, NPDC1, SYT17, ABHD17C, CYP4B1, FER1L4, EPDR1, BCL3, TOP1P2, TNFSF13, XTBD1, LRRCC1, KHDRBS3, ID2, HPGD, CCNL1, ALDH3B1, GSTK1, RECQL4, UCP2,
LOC401431, DPY19L1, MCTP2, DOK4, GSDME, CDC25B, BMP5, WDR73, TYW3, RRM2, ORAI2, SEMA4B, PLCD1, RIMS3, RABGAP1, SPINT1, CXCL17, TMEM87A, NUDT2, LOC90586, TFPI, CD82, UBE2O, SIPA1L2, AGR3,
PKN2, SLC9A2, ZDHHC9, CFAP74, CERT1, CYB5R1, SLC16A3, CLDN11, TDG, STX1A, MC1R, SH3KBP1, F12, PIR, AJUBA, LOC285735, LPIN1, ZBTB4, CAPNS2, FCGR2A, LGALS3BP, IFI35, PCYOX1, XAF1, TMPRSS4,
PELI2, FKBP14, VDR, TNS3, APOBEC3B, PLAAT2, CENPP, LGR4, TRIM38, MED24, ZNF549, ACTA2, ABHD12, DDX51, RTP4, STK32A, PLLP, FSTL3, FANCI, TIPE1, MAL, NRK, TRIM6, BTG2, MAP3K5,
PRRX2, ENG, KRT38, FUT4, SMPD1, IKBKG, PRKAR2A, SETD4, APOM, EPN3, SPDEF, SOX11, CYP2S1, RND1, ITGB6, CMAHP, FKBP5, SSNA1, FBLN5, FICD, CRTC2, HLA-DMA, RAB26, TRAM1, CERS4,
PLEKHG6, SPINK1, PLXNB2, ASB9, TWSG1, TP53INP1, THOC2, SERINC2, CAMK1D, LRATD2, IQGAP2, TGFB2, CYP1B1, KYNU, P4HA2, TNFSF15, ITPK1, NADSYN1, LUZP1, ITGA1, PTPN1, GRIPAP1, STRA6, PAQR4, TACC1,
MYCN, CNGA1, PSG3, CELSR2, CLDN9, MYORG, SLC43A2, CYP4V2, CEP350, VWF, FER, HMGB3, TINAGL1, NAPSA, CDK6, ST14, NEDD9, IGSF6, SFTPB, RHOQ, SALL4, RXRA, MTHFD2L, SPRED1, ZNF462,
RANBP10, DOCK3, ANKRD6, HHIP, BATF3, CEMIP2, ADCY7, FZD5, PCYOX1L, ECHDC1, SULT2B1, CYP21A2, NFKBIZ, LMOD3, IL17RD, SH3BGRL3, VGF, MANSC1, PLEKHB2, BCAS1, SOX2, EDA2R, CORO1C, NFKB1, NBPF10,
STIM1, ISL2, NHERF1, ZNF577, BTC, NDRG2, RFTN1, IER5L, GSTA2, MGAT4A, GPC1, CTSV, TM4SF1, SOWAHC, MVP, ABHD8, MTSS1, MBNL2, SLC2A6, SAMD4B, LPGAT1, CREB3L4, EML1, CPZ
